Organism: Homo sapiens
Source: Enrichr library LINCS L1000 Chem Pert
Set type: genes differentially expressed after treatment with a drug or compound
Resource: https://clue.io/

Up-regulated or higher (6):
- SMC1A (structural maintenance of chromosomes 1A)
- CCND2 (cyclin D2)
- ADH5 (alcohol dehydrogenase 5 (class III), chi polypeptide)
- PTK2B (protein tyrosine kinase 2 beta)
- CRBN (cereblon)
- DCAF11 (DDB1 and CUL4 associated factor 11)

Down-regulated or lower (1):
CLTB

Set: CPC014 PC3 24H-BRD-A77467113-10.0
